Set: CPC006 A549 6H-BRD-K35716340-12.0
Species: Homo sapiens
Database: Enrichr library LINCS L1000 Chem Pert
Set type: genes differentially expressed after treatment with a drug or compound
Resource: https://clue.io/

Up-regulated or higher (77):
- FKBP1A (FKBP prolyl isomerase 1A)
- CYP39A1 (cytochrome P450 family 39 subfamily A member 1)
- EIF4B (eukaryotic translation initiation factor 4B)
- TNK2 (tyrosine kinase non receptor 2)
- KLC2 (kinesin light chain 2)
- CYP2D6 (cytochrome P450 family 2 subfamily D member 6 (gene/pseudogene))
- ALDH6A1 (aldehyde dehydrogenase 6 family member A1)
- CYP4A11 (cytochrome P450 family 4 subfamily A member 11)
- WNT7A (Wnt family member 7A)
- IL13RA1 (interleukin 13 receptor subunit alpha 1)
- KRT10 (keratin 10)
- LCN2 (lipocalin 2)
- SPICE1 (spindle and centriole associated protein 1)
- COCH (cochlin)
- C6orf62 (chromosome 6 open reading frame 62)
- PTPN21 (protein tyrosine phosphatase non-receptor type 21)
- ABCC6 (ATP binding cassette subfamily C member 6)
- APOOL (apolipoprotein O like)
- PKLR (pyruvate kinase L/R)
- C11orf71 (chromosome 11 open reading frame 71)
- HAVCR1 (hepatitis A virus cellular receptor 1)
- ATRAID (all-trans retinoic acid induced differentiation factor)
- COPS8 (COP9 signalosome subunit 8)
- HTR5A (5-hydroxytryptamine receptor 5A)
- EDA2R (ectodysplasin A2 receptor)
- PDK3 (pyruvate dehydrogenase kinase 3)
- ATF7IP2 (activating transcription factor 7 interacting protein 2)
- KRT4 (keratin 4)
- SIGLEC8 (sialic acid binding Ig like lectin 8)
- GCLC (glutamate-cysteine ligase catalytic subunit)
- DNTTIP2 (deoxynucleotidyltransferase terminal interacting protein 2)
- GAL (galanin and GMAP prepropeptide)
- POU3F2 (POU class 3 homeobox 2)
- AVIL (advillin)
- L1CAM (L1 cell adhesion molecule)
- INVS (inversin)
- ASRGL1 (asparaginase and isoaspartyl peptidase 1)
- RAB11FIP2 (RAB11 family interacting protein 2)
- DPF2 (double PHD fingers 2)
- SOX11 (SRY-box transcription factor 11)
- WSB2 (WD repeat and SOCS box containing 2)
- RREB1 (ras responsive element binding protein 1)
- LEPR (leptin receptor)
- AK2 (adenylate kinase 2)
- EIF5A (eukaryotic translation initiation factor 5A)
- ATP6V0E1 (ATPase H+ transporting V0 subunit e1)
- TCF12 (transcription factor 12)
- LOC100127886
- ARHGAP33 (Rho GTPase activating protein 33)
- PGM5 (phosphoglucomutase 5)
- INPP5B (inositol polyphosphate-5-phosphatase B)
- LMO4 (LIM domain only 4)
- RNF34 (ring finger protein 34)
- HBB (hemoglobin subunit beta)
- NPEPL1 (aminopeptidase like 1)
- PMS2P5 (PMS1 homolog 2, mismatch repair system component pseudogene 5)
- KLHDC8A (kelch domain containing 8A)
- ERAP1 (endoplasmic reticulum aminopeptidase 1)
- AAK1 (AP2 associated kinase 1)
- REEP4 (receptor accessory protein 4)
- COPS7B (COP9 signalosome subunit 7B)
- CEP72 (centrosomal protein 72)
- GNA11 (G protein subunit alpha 11)
- RMC1 (regulator of MON1-CCZ1)
- GPR65 (G protein-coupled receptor 65)
- COPZ2 (coat protein complex I subunit zeta 2)
- STAMBP (STAM binding protein)
- IL15 (interleukin 15)
- ACKR4 (atypical chemokine receptor 4)
- BIRC5 (baculoviral IAP repeat containing 5)
- ASPH (aspartate beta-hydroxylase)
- RPA1 (replication protein A1)
- CHRNA9 (cholinergic receptor nicotinic alpha 9 subunit)
- DTNA (dystrobrevin alpha)
- PPARG (peroxisome proliferator activated receptor gamma)
- CLN5 (CLN5 lysosomal BMP synthase)
- HNRNPH2 (heterogeneous nuclear ribonucleoprotein H2)

Down-regulated or lower (32):
IGHM, ADCY2, OR10J1, ASB8, BABAM2, ZSCAN18, CFLAR, ZNF821, SUB1, TMEM258, ING1, GADD45B, FMO2, BZW1, ZNF83, CD44, AMDHD2, CD320, CALY, ADCY9, ZNF862, ANGPT2, LMX1B, ALDH3B1, DDX49,
ITGB1BP1, CBFA2T2, CDK16, FOXG1, ZSCAN2, INF2, SNHG20
